ERBB2 CPC002 HCC515 6H:BRD-K87919739-001-03-4:10
Homo sapiens, KEA3, L1000FWD kinase drug targets library

Content: genes that change under drugs that target the kinase (L1000)

Genes (451):
SOX17, FOXO1, ACKR1, STMN2, BPHL, PDIA5, NNMT, SFTPB, MAOA, CASK, LPCAT1, RNASET2, IGFBP2, IGFBP5, GTF2E2, CASP2, PCBP1, PLEK, BLNK, LTBP3, CEACAM1, OSR2, ATP8A1, CCDC69, MRPS16,
ALDH1A2, GSDME, RGS1, PAIP1, SPARCL1, SLC38A2, PLS1, SRSF11, COPA, AMDHD2, ZBTB38, PER2, TFAP2A, STAT1, NOC3L, EIF3H, ASMTL, PTN, CDC42SE1, ATP1A2, BCLAF1, SMOX, TYRP1, SORBS1, TOB2,
CLIC3, PGK1, PLEKHA5, SCML1, HSPB8, FN1, SRGN, CHI3L1, RPL37A, ANXA3, DHX9, SCG5, MET, SRD5A1, EHHADH, EIF1AY, CKAP4, PGAM1, NXF3, TFRC, SECISBP2L, ADH5, VCAN, AKR7A3, PPP1R3C,
UBAP2, IFRD2, VEGFA, FAS, TFAP2B, MYB, PSD3, AKR1C3, E2F2, RPS5, PDZK1IP1, RAI2, PLK2, CALML5, TMEM100, SLC16A3, TPBG, ACSL3, TMPRSS4, CXCL12, ZC3H11A, TMX4, TRPS1, ANK3, SOCS1,
AKR1C2, PLS3, CELF2, EEF1A2, TIE1, ACTC1, TBX2, MYBL1, EIF4B, FZD2, KLF6, CITED2, COXFA4L2, SMAD1, CRISP3, TOX, NEAT1, PLTP, BHMT, CPA3, PIK3C2B, CYC1, SCYL2, WDR1, BTG2,
PTPRC, NBL1, TFAM, RAB2A, MOB1A, PCSK5, LDLR, SDC1, TP53, STXBP2, ESR1, FOLR1, ALDH3A1, CDKN1B, STK24, GPSM2, SKP2, ITFG1, LRFN4, MFNG, MYO1B, EGFR, HAMP, CCL21, DPM3,
RPS4Y1, AGFG1, SHROOM2, GIMAP6, ST6GAL1, FABP4, GOT1, GRB14, TRPM4, CD40, RANBP2, KDELR3, PLIN1, CAPRIN2, HCK, CAB39, TNFAIP3, SERPINA1, FZD10, DCN, PRKACB, DLK1, SLC6A8, PLAAT3, NFAT5,
DNAJA3, DPT, DSP, WFDC1, TXNIP, PECAM1, TIPARP, VNN1, CA12, CD58, NDUFAF3, EEF1D, TIMP4, CEACAM6, NDN, PRRC1, YBX1, KCNJ16, PBX1, CAPN6, AGPAT5, MMRN1, SFRP1, ENO1, FLT3,
SPRR3, OPN3, POLE2, PTGER4, ASS1, ZNF91, SH3BGRL, VCAM1, ATF5, EIF5A, GPM6B, PDHX, HLA-DPA1, PTPN11, MSX1, TCEAL2, CPE, P3H2, LEF1, GATM, PERP, HOXC10, FADS1, FOS, CSGALNACT1,
PTBP3, CST3, SLC38A1, MGP, CHAC1, ZBTB16, CCND2, CD93, MAF, NR1D2, BTG3, BCL6, CD34, TXNDC9, IQGAP1, ESRP1, ITGA6, GOLM1, PTPRM, MKI67, MANSC1, TUBB2A, ILF3, VAMP1, GATA6,
H2AZ2, EMP1, HADHA, CAVIN1, PRKCH, PEG3, BBOX1, CXCL1, HLA-DRB1, THY1, NEK7, PTP4A3, COL3A1, KLK6, VAV3, STOM, SEMA3C, RNF128, H1-2, KCNJ15, ALDH1A1, S100A14, VPS28, JCHAIN, BMX,
AGR2, QPCT, SCUBE2, SEL1L3, SAT1, FAM171A1, HAPLN1, SLC1A1, PDZK1, WIPI1, TMBIM1, PAK1IP1, TGFBR3, AEBP1, CREB3L2, COL15A1, PDLIM5, RPL17, LGR5, DKK1, TGOLN2, LDB2, GLS, LYPLA1, DDX3Y,
DUSP6, FABP5, ACAA2, COL9A3, PBLD, CD53, TCTA, TCFL5, ATXN1, AHCYL1, DUSP2, BZW2, LYZ, EFNA1, DDAH1, PSME4, PENK, SLC16A5, MYO6, FBXL12, TGFBR2, BCL2A1, KCTD12, NACA, MT1E,
CTDSP1, GOLGA8B, SQLE, SLCO4A1, PGGHG, HLA-DQA1, SFTPA2, GALNT7, PAX6, TRIM2, PSPH, GPR37, MTCL1, ANKMY2, PLXNA1, COL10A1, EDF1, ARG2, P4HA1, GALNT3, NEFL, KLF5, LUM, PSMD10, YBX3,
VWF, HLA-B, BICC1, PLPP3, GSTM3, STC1, TM9SF3, TCL1A, GOLGA8A, SAMSN1, PPP2R5E, TCF4, COPZ1, FXYD3, GIMAP4, CCL20, MALL, CD24, LAMC2, CD9, ATXN7L3B, ERG, ALDH7A1, SPTBN1, RARRES1,
KMO, FLRT2, TMEM176A, NOL3, IRS2, IRX5, BAZ1A, MT1X, TMOD1, CFI, FAM114A1, NMT2, NEFM, KDM5B, EIF1, MZT2A, SERPINE2, RGS4, FBXO11, ANXA1, ELF1, CYB5A, MORC4, EPAS1, FABP7,
ENPP2, HDLBP, HDAC4, NOVA1, ANXA4, IGKC, COL6A1, SUV39H1, SYNGR1, TIMP3, SMARCC1, FZD1, AKR1C1, PDGFRA, TFCP2L1, YY1AP1, XIST, S100P, ANP32A, TACC2, HMGN3, DHRS3, CRABP2, CCNE2, ARMCX6,
TNS3, TMEM176B, CTSB, SERPINA3, MNDA, ARIH1, MXRA7, SF3B1, ACAN, RAPGEF2, MYH11, FAM13A, GPRC5A, ADAMTS1, GPX3, MARCKSL1, SPARC, SLC7A7, PDPN, CA2, LGALS1, MTUS1, FXYD2, BEX1, SLC5A3,
PRPF4
